Organism: Homo sapiens
Source: Harmonizome dataset Tahoe Therapeutics Tahoe 100M Perturbation Atlas
Set type: drug perturbation
Association: gene-drug perturbation associations by differential expression of gene following drug perturbation
Measurement: gene expression by RNA-seq

Increased expression (100):
- GRAMD1B (GRAM domain containing 1B)
- RTN4 (reticulon 4)
- PPP3CA (protein phosphatase 3 catalytic subunit alpha)
- PABPC1 (poly(A) binding protein cytoplasmic 1)
- DST (dystonin)
- STC1 (stanniocalcin 1)
- EPB41L2 (erythrocyte membrane protein band 4.1 like 2)
- NEDD4L (NEDD4 like E3 ubiquitin protein ligase)
- TXNRD1 (thioredoxin reductase 1)
- PM20D1 (peptidase M20 domain containing 1)
- CYP24A1 (cytochrome P450 family 24 subfamily A member 1)
- CRIM1 (cysteine rich transmembrane BMP regulator 1)
- YBX3 (Y-box binding protein 3)
- ZFAND3 (zinc finger AN1-type containing 3)
- SEMA3C (semaphorin 3C)
- USP3 (ubiquitin specific peptidase 3)
- WDR43 (WD repeat domain 43)
- EEF2 (eukaryotic translation elongation factor 2)
- AKAP13 (A-kinase anchoring protein 13)
- GPHN (gephyrin)
- SIK3 (SIK family kinase 3)
- MYH9 (myosin heavy chain 9)
- FNBP1L (formin binding protein 1 like)
- IGF1R (insulin like growth factor 1 receptor)
- SLC38A2 (solute carrier family 38 member 2)
- ERBB4 (erb-b2 receptor tyrosine kinase 4)
- AHR (aryl hydrocarbon receptor)
- HIF1A (hypoxia inducible factor 1 subunit alpha)
- CAMTA1 (calmodulin binding transcription activator 1)
- FGB (fibrinogen beta chain)
- TPM3 (tropomyosin 3)
- JARID2 (jumonji and AT-rich interaction domain containing 2)
- PSME4 (proteasome activator subunit 4)
- TPD52 (tumor protein D52)
- ARHGEF12 (Rho guanine nucleotide exchange factor 12)
- MCTP1 (multiple C2 and transmembrane domain containing 1)
- BIRC3 (baculoviral IAP repeat containing 3)
- HYCC2 (hyccin PI4KA lipid kinase complex subunit 2)
- DENND4A (DENN domain containing 4A)
- CSPP1 (centrosome and spindle pole associated protein 1)
- RPL3 (ribosomal protein L3)
- FGG (fibrinogen gamma chain)
- FAM168A (family with sequence similarity 168 member A)
- PLEKHB2 (pleckstrin homology domain containing B2)
- ITGB1 (integrin subunit beta 1)
- NSUN6 (NOP2/Sun RNA methyltransferase 6)
- MNAT1 (MNAT1 component of CDK activating kinase)
- HYOU1 (hypoxia up-regulated 1)
- CYRIB (CYFIP related Rac1 interactor B)
- NOLC1 (nucleolar and coiled-body phosphoprotein 1)
- APP (amyloid beta precursor protein)
- ANXA1 (annexin A1)
- GMDS (GDP-mannose 4,6-dehydratase)
- MRTFA (myocardin related transcription factor A)
- SMYD3 (SET and MYND domain containing 3)
- OSBPL9 (oxysterol binding protein like 9)
- ATP6V0A1 (ATPase H+ transporting V0 subunit a1)
- ARL5B (ARF like GTPase 5B)
- FAF1 (Fas associated factor 1)
- PHLDA1 (pleckstrin homology like domain family A member 1)
- MTF2 (metal response element binding transcription factor 2)
- THBS1 (thrombospondin 1)
- ENAH (ENAH actin regulator)
- ADAM9 (ADAM metallopeptidase domain 9)
- OLA1 (Obg like ATPase 1)
- DYNC1H1 (dynein cytoplasmic 1 heavy chain 1)
- FTO (FTO alpha-ketoglutarate dependent dioxygenase)
- EIF3H (eukaryotic translation initiation factor 3 subunit H)
- TRAPPC9 (trafficking protein particle complex subunit 9)
- PPP3R1 (protein phosphatase 3 regulatory subunit B, alpha)
- BHLHE40 (basic helix-loop-helix family member e40)
- RNF145 (ring finger protein 145)
- STAM (signal transducing adaptor molecule)
- PSMD14 (proteasome 26S subunit, non-ATPase 14)
- CAPZA2 (capping actin protein of muscle Z-line subunit alpha 2)
- MKLN1 (muskelin 1)
- ERRFI1 (ERBB receptor feedback inhibitor 1)
- RORA (RAR related orphan receptor A)
- KIF1B (kinesin family member 1B)
- QKI (QKI, KH domain containing RNA binding)
- CCDC88A (coiled-coil and HOOK domain protein 88A)
- DCAF5 (DDB1 and CUL4 associated factor 5)
- BMP6 (bone morphogenetic protein 6)
- CARMIL1 (capping protein regulator and myosin 1 linker 1)
- ITPRID2 (ITPR interacting domain containing 2)
- SPOPL (speckle type BTB/POZ protein like)
- CNKSR3 (CNKSR family member 3)
- UBE2E2 (ubiquitin conjugating enzyme E2 E2)
- PFDN2 (prefoldin subunit 2)
- PTEN (phosphatase and tensin homolog)
- NUP93 (nucleoporin 93)
- DPYD (dihydropyrimidine dehydrogenase)
- ANKRD1 (ankyrin repeat domain 1)
- DDHD1 (DDHD domain containing 1)
- TANC1 (tetratricopeptide repeat, ankyrin repeat and coiled-coil containing 1)
- EEF1G (eukaryotic translation elongation factor 1 gamma)
- FXR1 (FMR1 autosomal homolog 1)
- FAT1 (FAT atypical cadherin 1)
- LRBA (LPS responsive beige-like anchor protein)
- NUP58 (nucleoporin 58)

Decreased expression (100):
- MT2A (metallothionein 2A)
- GAPDH (glyceraldehyde-3-phosphate dehydrogenase)
- ROBO2 (roundabout guidance receptor 2)
- HSP90AA1 (heat shock protein 90 alpha family class A member 1)
- HSPA5 (heat shock protein family A (Hsp70) member 5)
- ERO1A (endoplasmic reticulum oxidoreductase 1 alpha)
- HSP90B1 (heat shock protein 90 beta family member 1)
- PITPNC1 (phosphatidylinositol transfer protein cytoplasmic 1)
- THSD4 (thrombospondin type 1 domain containing 4)
- VIM (vimentin)
- ACTG1 (actin gamma 1)
- DOCK4 (dedicator of cytokinesis 4)
- PDE4D (phosphodiesterase 4D)
- IGF2 (insulin like growth factor 2)
- EIF1 (eukaryotic translation initiation factor 1)
- SAMD4A (sterile alpha motif domain containing 4A)
- LDHA (lactate dehydrogenase A)
- PYGL (glycogen phosphorylase L)
- TMSB10 (thymosin beta 10)
- IER3 (immediate early response 3)
- S100A6 (S100 calcium binding protein A6)
- FTL (ferritin light chain)
- TPT1 (tumor protein, translationally-controlled 1)
- IGFBP3 (insulin like growth factor binding protein 3)
- FTH1 (ferritin heavy chain 1)
- MYOF (myoferlin)
- FAM107B (family with sequence similarity 107 member B)
- MTHFD1L (methylenetetrahydrofolate dehydrogenase (NADP+ dependent) 1 like)
- FNDC3B (fibronectin type III domain containing 3B)
- TPM4 (tropomyosin 4)
- BASP1 (brain abundant membrane attached signal protein 1)
- GBE1 (1,4-alpha-glucan branching enzyme 1)
- TM4SF1 (transmembrane 4 L six family member 1)
- FMNL2 (formin like 2)
- DOCK5 (dedicator of cytokinesis 5)
- IMMP2L (inner mitochondrial membrane peptidase subunit 2)
- PLOD2 (procollagen-lysine,2-oxoglutarate 5-dioxygenase 2)
- RBM39 (RNA binding motif protein 39)
- MCL1 (MCL1 apoptosis regulator, BCL2 family member)
- HLA-B (major histocompatibility complex, class I, B)
- COXFA4L3 (cytochrome c oxidase associated subunit FA4L3)
- BICC1 (BicC family RNA binding protein 1)
- RPS8 (ribosomal protein S8)
- SNX14 (sorting nexin 14)
- SLC38A1 (solute carrier family 38 member 1)
- LOC102724023 (glutamine amidotransferase class 1 domain containing 3B)
- CALR (calreticulin)
- KCNMA1 (potassium calcium-activated channel subfamily M alpha 1)
- SQSTM1 (sequestosome 1)
- DHRSX (dehydrogenase/reductase X-linked)
- RAB7A (RAB7A, member RAS oncogene family)
- CSGALNACT1 (chondroitin sulfate N-acetylgalactosaminyltransferase 1)
- SHANK2 (SH3 and multiple ankyrin repeat domains 2)
- NHSL1 (NHS like 1)
- P4HB (prolyl 4-hydroxylase subunit beta)
- EGR1 (early growth response 1)
- TTC28 (tetratricopeptide repeat domain 28)
- USP34 (ubiquitin specific peptidase 34)
- OSMR (oncostatin M receptor)
- CALM1 (calmodulin 1)
- PRDX1 (peroxiredoxin 1)
- VDAC1 (voltage dependent anion channel 1)
- RPL35A (ribosomal protein L35a)
- PDE8A (phosphodiesterase 8A)
- ENO1 (enolase 1)
- PTPRJ (protein tyrosine phosphatase receptor type J)
- TFPI (tissue factor pathway inhibitor)
- S100A10 (S100 calcium binding protein A10)
- NAV3 (neuron navigator 3)
- KYNU (kynureninase)
- GNAS (GNAS complex locus)
- POTEF (POTE ankyrin domain family member F)
- ANGPTL4 (angiopoietin like 4)
- MAML3 (mastermind like transcriptional coactivator 3)
- H1-0 (H1.0 linker histone)
- EGFR (epidermal growth factor receptor)
- PSMA7 (proteasome 20S subunit alpha 7)
- ATXN10 (ataxin 10)
- MAP3K20 (mitogen-activated protein kinase kinase kinase 20)
- VPS13B (vacuolar protein sorting 13 homolog B)
- SERPINE2 (serpin family E member 2)
- RBM25 (RNA binding motif protein 25)
- NF1 (neurofibromin 1)
- CFDP1 (chromatin remodeling protein CFDP1)
- S100A11 (S100 calcium binding protein A11)
- SLC25A37 (solute carrier family 25 member 37)
- HLA-A (major histocompatibility complex, class I, A)
- KPNB1 (karyopherin subunit beta 1)
- MORF4L2 (mortality factor 4 like 2)
- TAF15 (TATA-box binding protein associated factor 15)
- HERPUD1 (homocysteine inducible ER protein with ubiquitin like domain 1)
- NUCKS1 (nuclear casein kinase and cyclin dependent kinase substrate 1)
- SRGAP1 (SLIT-ROBO Rho GTPase activating protein 1)
- ARID1B (AT-rich interaction domain 1B)
- IL6 (interleukin 6)
- CLIP1 (CAP-Gly domain containing linker protein 1)
- NNMT (nicotinamide N-methyltransferase)
- RPL23 (ribosomal protein L23)
- ITGA2 (integrin subunit alpha 2)
- SIPA1L1 (signal induced proliferation associated 1 like 1)

Gene list: Panobinostat_NCI-H2030
Panobinostat perturbation in NCI-H2030 cell line (Tahoe Therapeutics)
